Set: EPHA4_knockout_226_GSE34430
Species: Homo sapiens
Database: Enrichr library Kinase Perturbations from GEO
Study: GSE34430
Set type: genes differentially expressed after knockdown, knockout, mutation or overexpression of the named gene
Resource: http://www.ncbi.nlm.nih.gov/geo/

Up-regulated or higher (300):
ABLIM2 ADCYAP1R1 ADD2 AGR3 AHCYL2 AIP AKAP8L ALS2CL AP4M1 APBB1 APCS ARFIP2 ARRDC2 ARVCF ASAH2 ATP10A ATXN1 AXIN2 BCAP31 BCL11A BCL7B BPTF BRD3 BTBD17 BTG2
C1orf198 C1QL3 CAB39 CACNA1C CALN1 CAMKK1 CATSPER3 CBX7 CCDC9 CCDC93 CCK CCR7 CD3G CD59 CD83 CDK5 CDK5R2 CDON CEP72 CHRNB1 CIAPIN1 CILK1 CLDN6 CNKSR2 CNR1
COBL CPLX4 CRB1 CREB5 CRELD1 CRMP1 CTDSPL CYFIP2 CYP39A1 CYP4F8 DAB1 DAPK1 DLGAP2 DNAI1 DOCK11 DOCK3 DOP1A DUSP16 DYNC1H1 EFHB EGLN2 EHBP1 ELAVL4 ENPEP ENTPD4
EPC1 EPHB3 EPHB6 ERI3 FAAH FADS2 FANCM FBXL20 FBXO21 FBXO7 FCSK FEV FGF1 FGF14 FNBP1 FRMD4B GATA3 GIT1 GLG1 GLRA1 GLT8D1 GOLGA2 GOLGA3 GPR21 GPR26
GPR37 GPR88 GPSM1 GRIP1 GRTP1 GSTA3 GTF3C1 GTPBP3 HELZ HEMK1 IGF2BP2 INPP5B IQCE IQSEC1 ITPR1 JPH3 KANK1 KAT5 KCNJ9 KIAA0753 KIF3C KIRREL3 KLF11 LANCL3 LAPTM4A
LARP6 LGI1 LGI3 LINGO4 LMNB2 LMTK1 LPAR1 LRPPRC LRRTM1 LRRTM4 LSAMP LY75 MAP3K9 MAPK11 MAPRE3 MARCHF6 MARS2 METTL8 MND1 MOGAT2 MORC2 MORN5 MOV10 MRGPRX3 MRRF
MS4A10 MTTP MUS81 MYO5C MYRIP NFIA NHLRC2 NKAIN4 NMB NPR3 NR2C2 NR5A2 NRSN2 NSG2 NXPH1 OLIG2 OPRM1 OR1J4 OR52E2 OR5B21 OR6C2 OR8K3 OR9A4 OR9K2 OSBPL2
PAIP2 PARD3 PATJ PCDHB7 PCID2 PEX13 PEX5L PGAP1 PHEX PHF1 PIP5K1B PLA2G10 PLAG1 PLEK2 PLEKHB1 PLEKHG3 PLEKHG5 POGLUT3 POLL POLR3A PPP2R5A PPP2R5D PRF1 PRKDC PRPH2
PSD2 PSMD9 PTPRN2 PTPRU QDPR QKI RAB11FIP3 RAG2 RASGRF1 RECQL5 RELL2 RETREG1 RGS7BP RHBDD2 RHOBTB3 RMND1 RNASEK RNF112 RNF19A RPS6KC1 RPUSD2 RSPO2 RSPO3 RTTN RXRB
S100A3 SACK1G SART1 SASH1 SAXO6 SCMH1 SDHC SEC62 SEMA6B SEMA6D SEPTIN4 SFXN5 SGIP1 SGMS2 SH2D1A SH3D19 SIDT1 SIX1 SLC12A5 SLC1A1 SLC25A19 SLC32A1 SLC39A13 SLC8A1 SMOC1
SMPD1 SNCAIP SON SORL1 SPATA19 SPMIP6 SPNS1 SPOCK1 SPOCK2 STK32B SV2B SYN1 SYN2 SYNGR3 TAMALIN TBC1D9B TBX15 TCF25 TESK1 TIRAP TLN2 TMCO6 TMEM143 TMEM161A TMT1A
TNFRSF17 TNFSF10 TNIP1 TNKS TRIM66 TRIO TSC22D1 TSHB TSHZ3 UNC13B UPB1 USP13 VAMP2 VPS25 WDR6 WDR73 WNT6 YPEL4 ZC3HAV1L ZCCHC18 ZCCHC7 ZFP64 ZFYVE28 ZNF423 ZSWIM2

Down-regulated or lower (300):
ACRV1, ACYP2, ADAM9, ADNP, ADPGK, AGPAT1, ALG1, ALG2, ALG8, AMFR, AMPD2, ANKRD13C, ANO10, ANTXR1, AP3D1, APOOL, ARIH2, ATF5, ATXN7, B3GNT2, BACH1, BCL3, BCL9, BIRC5, BKGD,
BLTP3B, BNIP2, BOP1, BRMS1, BUB1B, C1QBP, C1QTNF7, C5orf52, C8orf33, CACNA1D, CACNG4, CASP9, CAVIN2, CBR3, CCDC43, CCDC77, CD244, CDC123, CDC42BPB, CDCA2, CDCA5, CENPA, CEP135, CFL2, CHAD,
CHCHD4, CHCHD7, CHMP2B, CHPT1, CIC, CISD2, CLEC3A, CNOT9, COPB1, COQ10B, CSNK2B, CTDP1, CTSS, CUTA, CYFIP1, CYP20A1, DAZAP2, DBR1, DCLRE1A, DCTN5, DIAPH1, DNA2, DNAJC1, DNTTIP1, DTX2,
DUS1L, DYSF, E2F1, EED, EEF1E1, EIF4A3, ELAC2, ELL2, EMILIN2, ENAH, EPCIP, EPHA4, ERGIC2, EXO1, FAM149A, FAM162A, FANCE, FANCL, FASTK, FBXL15, FBXL3, FCGR1A, FETUB, FKRP, FLT4,
FOXD4, GADD45A, GADD45B, GBE1, GBX1, GMIP, GNG10, GNL3, GSDMD, GTF2H1, GTF2H2, GTF3C4, GTSE1, GYS1, H1-10, HAT1, HDAC3, HDAC7, HELLS, HERC4, HIPK2, HSPB3, HYLS1, IKBKB, IRF5,
ITGB3BP, JUNB, KATNA1, KCTD2, KRCC1, KREMEN1, KRT23, LCMT1, LEMD2, LIN54, LIPT1, LPCAT1, LRRC59, LSM14A, LSM2, MAIP1, MAML3, MANBAL, MAPKAPK2, MECR, MED10, MED25, MFSD1, MGAT1, MGMT,
MINK1, MLH1, MLKL, MLLT10, MMP17, MRPL15, MRPL32, MRPS15, MRPS34, MRPS6, MYL6B, MYLK3, NAE1, NAGPA, NDST1, NECTIN1, NEK6, NEU1, NFKBIE, NFYB, NOL10, NPEPL1, NSUN6, NUFIP1, NUP54,
NUPR1, NUS1, OLA1, OR51B4, OSTC, OVOS2P, PABPN1, PARK7, PATL1, PDCL3, PDK1, PGAP6, PHETA1, PHOX2B, PIAS2, PIGF, PIGX, PITPNA, PLAA, PLEKHO1, POLR1F, POMP, PON2, PPARD, PPP2R2A,
PPP4R4, PRELID3B, PRKCB, PRLHR, PRPF31, PSMA7, PSMC2, PSMD14, PSMD6, PSMD7, PSPC1, PTBP1, PTCD3, PTPN12, RAB11FIP5, RAB18, RAB32, RABGGTA, RAD54L2, RARS2, RBM12, RBM26, RCL1, RCN2, REL,
RHBDD1, RHEB, RHOB, RMP64, RNF138, RPP40, RPS6KA1, RRP15, RXYLT1, SALL3, SAP30L, SEC23B, SEMA4B, SERINC3, SHF, SHFL, SLC11A2, SLC26A6, SLC35B1, SLC35D1, SLC38A3, SLC43A2, SLC61A1, SLC7A6OS, SMAD1,
SNAPIN, SQOR, SSH3, STK11IP, SUCLA2, SUPV3L1, SURF1, TAF15, TARDBP, TERF1, TEX10, TIFAB, TIMM8B, TIPIN, TIPRL, TLR6, TMEM127, TMEM176A, TMEM38B, TMEM39B, TNNT2, TP53, TPBG, TRAPPC6B, TTF2,
TUSC3, TXNL1, UAP1, UBE2D3, UBE2E2, UCP3, UGDH, UGP2, USP1, USP16, VEZF1, VPS4A, VTA1, WDR44, WDR74, XPO6, YKT6, ZBTB1, ZC3H12A, ZDHHC7, ZFP42, ZNF219, ZNF263, ZNF473, ZSWIM4
